Organism: Homo sapiens
Source: CM4AI KOLF21J CRISPRi Gene Perturbation Atlas, Harmonizome

Up-regulated genes (231):
PCDHA7 CFAP58 NLRP5 AKAP7 PRSS55 SCN3A TH MARS1 MYOZ3 WFDC13 OR52A5 IL18 TWIST1 BEND2 CEACAM8 ZNF703 ADRB1 KLK12 GIMAP4 SERPINB3 ABCC12 IL22RA1 BSX STKLD1 CAPN9
SHD SLC2A10 RIIAD1 GTSF1L COLEC10 CARD9 STING1 ARMH2 CDK20 MRGPRE UCP1 PLEK2 TTC22 RGS22 PRXL2B FAM81A PRSS16 CLEC6A CFAP206 C14orf39 TCP11X1 CYLC2 OLAH LMNTD1 PEX2
TSPAN8 RHOJ C2orf78 TMEM191B GPBAR1 PALD1 LBX2 POTEI CCDC179 FGF5 CELA2B ANKRD20A1 ANXA13 PARP10 CHIT1 H4C13 TOR2A S100Z PIN4 GCSAM ICAM2 WDR27 EFNA2 MMD2 OR2AG1
RIMBP3C DPRX ENO3 GPR35 TPTE G0S2 TEAD1 VWF ERICH6B CNDP1 ITPKA PIK3R6 RAG2 CLEC5A ARMCX5-GPRASP2 CACNG7 AGO1 GPR4 FAM209A ATOH7 NXPH4 TUBB8 C16orf78 ACOT11 LAPTM5
GJA9 NSRP1 H2BK1 SLC26A4 FGF4 WEE2 ARL4A CHCT1 PLA2G4E C2orf72 RANBP3L KCNN4 IGFL3 FGFBP2 LGALS2 HIP1R DUSP19 WDFY2 BDKRB1 DRD2 CNIH1 DCHS2 FAM209B HAMP SLC38A3
IL27 TNR UTS2R EIF4B SOS2 HHIP S100A6 TG IL17B LRRD1 HAUS5 ATXN1 PALM PPP1R14D TCF21 GRM1 VOPP1 ITGAM ANKRD34C PTPN22 PCDHGA2 AKR7L MINAR2 TCERG1L TLR1
SEPTIN12 ANKRD22 DYDC1 ZNF493 HSPB2 CXorf58 UGT2B7 GCM1 ITGB3 RRAD HOXC6 TMTC4 PPP1R14C TMIGD1 LYVE1 CELSR1 UBQLN4 RASSF6 VHLL TSGA13 MPL WDR20 FAM240C FBXO47 DMRTA2
HIF3A CNTN3 ZNF133 FAM135B IRX4 OC90 NOMO1 NT5DC4 PRR35 CCDC27 AMBP MAGEB17 MAP3K7CL MFAP5 LONRF2 IRX1 GSTM5 ZACN POMGNT2 NPAS4 TMEM212 OR3A1 WNT2 GOLGA6D BRD1
RNF8 RSPH10B SFT2D3 SYDE1 NPC1L1 KL ITGBL1 C15orf62 SHQ1 HCN1 ACSM4 SMTNL1 NDUFA2 LRRC20 EDDM3A CST11 C8orf89 PCDHA4 XPNPEP1 DNAJC9 MYO1H MS4A6E SLC4A9 DDC SPINK7
CD22 FRMPD2 RBM27 NPIPA8 NIM1K SNX21

Silenced gene: PPP1R14A
